Organism: Homo sapiens
Source: Enrichr library LINCS L1000 Chem Pert Consensus Sigs
Set type: genes differentially expressed after treatment with a drug or compound
Resource: https://maayanlab.cloud/sigcom-lincs/#/Download

Up-regulated or higher (244):
CBX6 LRP10 RNF41 USP3 DUOX2 NRGN CHST15 AKR1C3 CEBPG THBS2 TFF1 NUPR1 MT1M ATP13A3 TMEM176B LTBR CLTC ACAP2 CEMIP DMXL2 KRAS IFITM2 ALCAM ECHDC2 CLDN4
IRS2 RGS4 DNAJA3 IL7R PCLO PISD AZGP1 IGFBP2 FXYD2 NUDT11 POLD4 ZBTB18 SHMT2 POSTN VPS28 KRT19 ADIRF PRKAR2B CUX1 ARHGEF2 PXDN PAN2 RBM4 PRSS8 WFDC2
ATP8B4 CCN2 PLCB1 ASL XPOT SLC11A2 PCK2 IFRD2 CFB IL18 CYP1B1 MYC NR2F2 SLC27A2 STC2 ALDH1A1 MINDY1 GAB2 COG5 KRT7 STAT6 ATAD2B GNG11 SIX2 ZNF91
TRIB2 SVIL EIF2S2 PRDX2 ADCY1 HOXC6 AOX1 SDC4 NR2F6 KIF14 PTX3 AKAP12 COL6A3 SLC3A1 NLRP2 CTBP2 NTS ENC1 TLR4 FMO3 NMU CFD NDUFAF1 FNBP1L TFF3
TPD52L1 KLF4 KRT18 PAWR CILP GALNT6 ANG DACH1 SDCBP COL5A2 CACNA2D2 SCN3A NOTCH2 SRC DKK1 SERPINA3 TXNDC9 MBOAT7 TBL1XR1 CTSB PLAC8 GLRX CCL19 PRC1 CLIC4
GNA14 TSPOAP1 COMP IKZF1 IRAK3 SPINK4 CLSTN2 EMX2 NOTCH2NLA AKR7A3 CSF2RA ASNS LGALS2 PHYH AUTS2 INHBA DLG1 SMG7 HPCAL1 STK38 TBC1D9 PLAAT3 POLG2 DNAJC12 PNKP
CAPN2 KCNE4 KRT15 DNAJB1 RGS13 SOX11 SCAND1 KCMF1 SLC2A10 TRIB3 SYT1 KLF2 TNFRSF11B F12 PAK1 JUND ECT2 FLOT1 HDGF SPINT2 CDC25B IGFBP4 ID1 LYZ MYO5C
BAZ2B NFIL3 VCAM1 CNOT2 CRISPLD2 CTNND1 OSR2 CEBPB PRSS3 STX7 CAPG DDIT4 CST3 AXL CXCL12 POLR2I TIMP1 GATA6 ANKRD1 MICAL2 PELI2 RBP4 SERPINF1 TMEM176A SOX9
NNMT CPB1 ATP6V1B2 PTGES GCNT1 FKBP1B FOXN3 WT1 DDIT3 CSTA FSTL1 TUFT1 NUSAP1 SMAD1 RIPOR2 TSPYL5 PPOX FAXDC2 ADIPOR1 NADK PRPF4 IER2 CST4 ALDH2 PAPSS2
CBS FOXG1 CLDN3 LRRC17 FAM131A ADRB2 RHOB R3HDM2 RRS1 FHL1 CD36 ATP9A RAP1GAP2 DEPP1 CBFA2T3 EFHD2 PDGFC MTMR11 TYMP

Down-regulated or lower (246):
A2M ABCC5 ABCG2 ACKR3 ACTG2 ADH5 AIM2 AK4 APOLD1 ARAP2 ARG1 ARHGEF6 ATF5 ATP10B ATP1A2 ATP1B3 BHLHE41 BPI BTG3 CADM1 CANT1 CAV1 CCDC86 CD93 CD99
CDC45 CDKN1B CEACAM1 CH25H CHL1 CLC CLEC11A CLIC5 COL15A1 COL4A3 COL9A2 COLEC12 CREB3L2 CRIP2 CSRP2 CTDSPL CTSS CTSV CXADR CXCL13 CYP4B1 CYTL1 DAAM1 DBI DCTN4
DDX3Y DEFA4 DLC1 DOCK9 EGR2 EIF1AY ENOPH1 EPN2 F8 FABP5 FASTKD5 FERMT1 FGF1 FGF9 FGFR4 FN1 FNBP1 FOCAD FRZB FZD10 GAL GALNT12 GGCT GOLGA8H GOLT1B
GPM6A GPM6B GPNMB GPX2 GUCY1A1 HERC5 HERC6 HMG20B HOMER1 HOPX HPGD HSD17B2 HSD17B4 HSDL2 HSPA1A HSPA2 IER5 IFI44 IFI44L IFI6 IFIT1 IFIT3 IGF2BP3 ITM2A ITPKB
IVL IVNS1ABP KANK1 KDM5D KIF5C KLHL21 KLK10 KLK11 KLK6 KLK7 KLK8 KRT1 KRT10 KRT17 KRT2 LAGE3 LCN2 LGALS3BP LPCAT1 LPL LRP4 LSM5 LY75 LYPLA1 MAB21L2
MAF MAGEA3 MATN2 MCAM MCM5 MFHAS1 MFSD12 MIA MICALL1 MMP9 MPDZ MPHOSPH6 MRPS16 MRPS28 MSX1 MTDH MTERF3 MTUS1 MUC16 MX1 MXRA5 MYH11 MYLK NDRG1 NDUFB6
NID1 NKX2-2 NRIP3 NRN1 NT5E OAS1 OAS3 OASL OPHN1 PADI2 PCDH17 PCNA PEG3 PERP PFKFB3 PIR PLCE1 PLGRKT PLK1 PLP1 PLS3 PLTP PNN PRDX4 PRG2
PROM1 PRSS21 PSMD10 PTCH1 PTDSS1 PTN PTPN13 PTPRZ1 PUF60 PVALB RAB38 RAPGEF5 RDX REEP1 RELN RGCC RGS1 RNF128 RPS4Y1 S100A7 S100A9 S100B SAMSN1 SARAF SCD5
SCML1 SDC2 SFTPA2 SFTPB SKP1 SLBP SLC26A2 SLC34A2 SLC4A4 SLPI SMTN SOX10 SP110 SPINK5 SPOCK1 SSPN ST18 ST3GAL5 STARD13 STUB1 SYNM TBC1D12 TCF21 TCIM TCTN1
TECR TEK TGFB1 TMEM100 TMEM47 TNC TRIM29 TSPAN3 TSPAN7 TUBA4A TYRP1 VDAC1 VSIG4 WFDC1 WFS1 WWTR1 ZBED2 ZBTB38 ZC3HAV1 ZIC1 ZW10

Gene list: KU-C104255
